Organism: Homo sapiens
Source: Harmonizome dataset LINCS L1000 CMAP Signatures of Differentially Expressed Genes for Small Molecules
Set type: small molecule perturbation
Association: gene-small molecule associations by differential expression of gene following small molecule perturbation
Measurement: gene expression by L1000 assay

Increased expression (138):
1060P11.3 ABCG2 ACKR3 ACLY ADA2 AKR1B10 ALDOC APOC2 AQP1 AZIN1 BHLHE41 BHMT2 BIRC2 BIRC3 C6orf62 CALB1 CCL20 CCL5 CCL8 CD86 CDK5R1 CFD CHERP CLEC7A CPE
CPVL CRABP1 CRISP3 CRYAB CTSS CTTN CXCL1 CXCL10 CXCL14 CXCL8 CYP2E1 CYP39A1 DACH1 DENND1A DIO1 DLX2 ELF4 EPHA3 EPHX1 ETS1 FCGBP FEZ1 FRZB GADD45B GCLC
GGH GGT1 GPM6A GPNMB GPR183 GPX3 HBEGF HDAC9 HMOX1 HSPB8 IDS IFI27 IFI6 IGKV1-5 IGKV4-1 IL32 INAVA ITM2A JAG1 KCNJ16 KYNU LAMP1 LOC283683 LY86 MAGEA3
MAGEA6 MCTP1 MEF2C MICB MLLT11 MS4A6A NEFL NME5 NRCAM OLFM1 OLFM4 PCDH7 PFN2 PLTP PTCH1 PTN PTPRD RAB20 RALA RASGRP1 RBP1 REG1A RGS5 RIOK3 RNASET2
RNMT RPL31 RRAGD RSAD2 RSL1D1 S100A7 SAT1 SCG5 SCGB1D2 SCGB2A1 SDS SELL SLC30A1 SLC4A4 SNHG32 SNX10 SOD2 ST18 STMN2 TAC1 TACC1 TFF3 TICAM1 TMEM45A TPD52
TPO TSPAN7 UCHL1 UCP2 VAT1 VNN1 VTCN1 WT1 XIST YWHAZ ZEB2 ZNF264 ZNF91

Decreased expression (78):
ADRB2 NR2F2 GATA3 GPD1L TGFBR2 H1-0 PACSIN2 FDFT1 AGTR1 RAD51C CENPE DPYSL2 EPS8 RASA1 CD36 KIF20A HPGD POLE2 GALE RPS11 AQP3 SPARC PLSCR4 NOL3 TPM1
COL1A1 KIFBP VCAN G3BP1 PCM1 GABRP MTUS1 SMC4 CCNB2 MB LAMC1 PPP3CA KLHL9 ASPM FSTL1 TIMM17B BLMH TAGLN2 AARS1 ITGA6 PRKCA NNMT COL3A1 HMGCS1 WNT5A
IGFBP4 PXDN TBL1X PARP2 RFC2 GRB7 TOP2A B3GNT1 DNAJC12 HOXC6 SLC38A2 HNRNPH3 NCAPG PPIE NMI CKS2 CTDSPL CEP15 NIBAN1 KRT7 TCF7L2 DDIT4 LDLR ALCAM FABP4
CAVIN2 DNM1L KRT15

Set: BRD-K19220233_JNK-9L_HME1_24_h_0.37_um
